Gene set: Verapamil_NCI-H2347
Species: Homo sapiens
Database: Harmonizome dataset Tahoe Therapeutics Tahoe 100M Perturbation Atlas
Description: Verapamil perturbation in NCI-H2347 cell line (Tahoe Therapeutics)
Set type: drug perturbation
Association: gene-drug perturbation associations by differential expression of gene following drug perturbation
Measurement: gene expression by RNA-seq

Increased expression (100):
FTL, PTMA, NPM1, NAMPT, GAPDH, HSPA5, TOP2A, PGK1, ENO1, MT2A, LAMB3, RPS3, ASPH, FAM13A, ZFP36L1, ANXA2, RACK1, ITGA2, TM4SF1, ELF3, CTNNB1, G0S2, ACTG1, NUCKS1, ARL6IP1,
RPL12, SQSTM1, RPL4, RAD21, LAMC2, FXR1, NCKAP1, PLAUR, HIF1A, ATP1B1, EIF1, RPS12, RPL32, ERO1A, HSP90B1, RPS19, H1-4, BHLHE40, RPS2, PARP14, TMEM263, RPL37A, RPS29, ELL2, RPS8,
IFI6, RPL6, CALM2, B2M, H1-0, FHIT, KLF6, S100A10, PAPOLA, TMSB10, HSPA8, HMGB2, HLA-A, AREG, GPX4, ZNF292, TPT1, FAM162A, SSBP2, MDK, RPS6, S100A11, ERRFI1, ARRDC3, UGCG,
USP3, TNIP1, RNF145, RPL19, WBP11, DSPP, UBA6, MSMO1, FOSL1, RPS23, RPLP0, RPL18, KDM3A, ARL5B, TKT, NAP1L1, RPL27, ISG15, MKI67, RPS17, HNRNPH1, G3BP2, RHEB, IFITM3, CORO1C

Decreased expression (100):
- POTEF (POTE ankyrin domain family member F)
- ERBIN (erbb2 interacting protein)
- EXT1 (exostosin glycosyltransferase 1)
- VEGFA (vascular endothelial growth factor A)
- FN1 (fibronectin 1)
- FBXO32 (F-box protein 32)
- PABPC1 (poly(A) binding protein cytoplasmic 1)
- SAMD4A (sterile alpha motif domain containing 4A)
- IGFBP3 (insulin like growth factor binding protein 3)
- NDRG1 (N-myc downstream regulated 1)
- GBE1 (1,4-alpha-glucan branching enzyme 1)
- ZSWIM6 (zinc finger SWIM-type containing 6)
- LIMCH1 (LIM and calponin homology domains 1)
- ADAM9 (ADAM metallopeptidase domain 9)
- LOC112694756 (uncharaterized LOC112694756)
- RPL35A (ribosomal protein L35a)
- DTNA (dystrobrevin alpha)
- HMGA1 (high mobility group AT-hook 1)
- ARIH1 (ariadne RBR E3 ubiquitin protein ligase 1)
- ITCH (itchy E3 ubiquitin protein ligase)
- JUP (junction plakoglobin)
- FAM3C (FAM3 metabolism regulating signaling molecule C)
- ZNF207 (zinc finger protein 207)
- MYO1E (myosin IE)
- CCND1 (cyclin D1)
- KDM2A (lysine demethylase 2A)
- FNBP4 (formin binding protein 4)
- AKAP13 (A-kinase anchoring protein 13)
- UBE2H (ubiquitin conjugating enzyme E2 H)
- LPP (LIM domain containing preferred translocation partner in lipoma)
- SMURF1 (SMAD specific E3 ubiquitin protein ligase 1)
- GPRC5A (G protein-coupled receptor class C group 5 member A)
- COPA (coat protein complex I subunit alpha)
- SREK1 (splicing regulatory glutamic acid and lysine rich protein 1)
- AKAP9 (A-kinase anchoring protein 9)
- RBM25 (RNA binding motif protein 25)
- RALGPS2 (Ral GEF with PH domain and SH3 binding motif 2)
- RAB7A (RAB7A, member RAS oncogene family)
- CDCP1 (CUB domain containing protein 1)
- FBXO34 (F-box protein 34)
- RAB2A (RAB2A, member RAS oncogene family)
- OCLN (occludin)
- GRB10 (growth factor receptor bound protein 10)
- ACBD3 (acyl-CoA binding domain containing 3)
- NF1 (neurofibromin 1)
- PKM (pyruvate kinase M1/2)
- CERT1 (ceramide transporter 1)
- MICAL3 (microtubule associated monooxygenase, calponin and LIM domain containing 3)
- JMJD1C (jumonji domain containing 1C)
- TJP1 (tight junction protein 1)
- TIMP2 (TIMP metallopeptidase inhibitor 2)
- PLSCR1 (phospholipid scramblase 1)
- CTSD (cathepsin D)
- TMEM165 (transmembrane protein 165)
- GFPT1 (glutamine--fructose-6-phosphate transaminase 1)
- EFNA5 (ephrin A5)
- OSMR (oncostatin M receptor)
- ASH1L (ASH1 like histone lysine methyltransferase)
- ARF4 (ARF GTPase 4)
- DSCAM (DS cell adhesion molecule)
- PLEC (plectin)
- F3 (coagulation factor III, tissue factor)
- ARF1 (ARF GTPase 1)
- TPM4 (tropomyosin 4)
- PTK2 (protein tyrosine kinase 2)
- ZFAND3 (zinc finger AN1-type containing 3)
- TAPBP (TAP binding protein)
- HECTD1 (HECT domain E3 ubiquitin protein ligase 1)
- EGR1 (early growth response 1)
- TXNRD1 (thioredoxin reductase 1)
- SEC31A (SEC31 homolog A, COPII component)
- HNRNPD (heterogeneous nuclear ribonucleoprotein D)
- ARID4B (AT-rich interaction domain 4B)
- KMT2C (lysine methyltransferase 2C)
- GOLGB1 (golgin B1)
- RBM47 (RNA binding motif protein 47)
- FNIP1 (folliculin interacting protein 1)
- ANKRD17 (ankyrin repeat domain 17)
- CANX (calnexin)
- FBXO11 (F-box protein 11)
- AFF4 (ALF transcription elongation factor 4)
- BMPR2 (bone morphogenetic protein receptor type 2)
- GGNBP2 (gametogenetin binding protein 2)
- BTBD9 (BTB domain containing 9)
- PGBD5 (piggyBac transposable element derived 5)
- SVIL (supervillin)
- SPINT2 (serine peptidase inhibitor, Kunitz type 2)
- FGD4 (FYVE, RhoGEF and PH domain containing 4)
- GNB1 (G protein subunit beta 1)
- CSNK1A1 (casein kinase 1 alpha 1)
- RAB11FIP1 (RAB11 family interacting protein 1)
- RALA (RAS like proto-oncogene A)
- MYO6 (myosin VI)
- SEMA3A (semaphorin 3A)
- ATXN1 (ataxin 1)
- BDP1 (BDP1 general transcription factor IIIB subunit)
- ZNF148 (zinc finger protein 148)
- ABL2 (ABL proto-oncogene 2, non-receptor tyrosine kinase)
- WNK1 (WNK lysine deficient protein kinase 1)
- TRIP12 (thyroid hormone receptor interactor 12)
